Set: Bicalutamide_NCI-H1792
Species: Homo sapiens
Database: Harmonizome dataset Tahoe Therapeutics Tahoe 100M Perturbation Atlas
Description: Bicalutamide perturbation in NCI-H1792 cell line (Tahoe Therapeutics)
Set type: drug perturbation
Association: gene-drug perturbation associations by differential expression of gene following drug perturbation
Measurement: gene expression by RNA-seq

Increased expression (100):
- AKAP12 (A-kinase anchoring protein 12)
- GAPDH (glyceraldehyde-3-phosphate dehydrogenase)
- FNDC3B (fibronectin type III domain containing 3B)
- NPC1 (NPC intracellular cholesterol transporter 1)
- CD44 (CD44 molecule (IN blood group))
- RAD51B (RAD51 paralog B)
- ELL2 (elongation factor for RNA polymerase II 2)
- PITPNC1 (phosphatidylinositol transfer protein cytoplasmic 1)
- OSMR (oncostatin M receptor)
- NAMPT (nicotinamide phosphoribosyltransferase)
- ZMYND8 (zinc finger MYND-type containing 8)
- PDE4D (phosphodiesterase 4D)
- OS9 (OS9 endoplasmic reticulum lectin)
- NTN4 (netrin 4)
- ITGA2 (integrin subunit alpha 2)
- ZEB2 (zinc finger E-box binding homeobox 2)
- TFPI (tissue factor pathway inhibitor)
- VMP1 (vacuole membrane protein 1)
- ARHGAP5 (Rho GTPase activating protein 5)
- SERPINE1 (serpin family E member 1)
- MCL1 (MCL1 apoptosis regulator, BCL2 family member)
- SOD2 (superoxide dismutase 2)
- SPRED2 (sprouty related EVH1 domain containing 2)
- MAP4K4 (mitogen-activated protein kinase kinase kinase kinase 4)
- MYH9 (myosin heavy chain 9)
- RAB27B (RAB27B, member RAS oncogene family)
- PRELID2 (PRELI domain containing 2)
- HIF1A (hypoxia inducible factor 1 subunit alpha)
- MAP1B (microtubule associated protein 1B)
- VCL (vinculin)
- DOCK5 (dedicator of cytokinesis 5)
- CTNND1 (catenin delta 1)
- PPFIBP1 (PPFIB scaffold protein 1)
- ADD3 (adducin 3)
- HSP90B1 (heat shock protein 90 beta family member 1)
- CD55 (CD55 molecule (Cromer blood group))
- SFTPA2 (surfactant protein A2)
- PRKCSH (PRKCSH beta subunit of glucosidase II)
- HEG1 (heart development protein with EGF like domains 1)
- AKAP9 (A-kinase anchoring protein 9)
- MAML2 (mastermind like transcriptional coactivator 2)
- TNNC1 (troponin C1, slow skeletal and cardiac type)
- NR3C1 (nuclear receptor subfamily 3 group C member 1)
- GALNT1 (polypeptide N-acetylgalactosaminyltransferase 1)
- GCC2 (GRIP and coiled-coil domain containing 2)
- EFNA5 (ephrin A5)
- AOPEP (aminopeptidase O (putative))
- ABCA1 (ATP binding cassette subfamily A member 1)
- NCOA7 (nuclear receptor coactivator 7)
- STK38L (serine/threonine kinase 38 like)
- MYC (MYC proto-oncogene, bHLH transcription factor)
- DCBLD2 (discoidin, CUB and LCCL domain containing 2)
- ZBTB20 (zinc finger and BTB domain containing 20)
- PTPRR (protein tyrosine phosphatase receptor type R)
- KDM2A (lysine demethylase 2A)
- DST (dystonin)
- RB1CC1 (RB1 inducible coiled-coil 1)
- OPTN (optineurin)
- FAM13A (family with sequence similarity 13 member A)
- VEGFA (vascular endothelial growth factor A)
- STAT3 (signal transducer and activator of transcription 3)
- KLF7 (KLF transcription factor 7)
- BPTF (bromodomain PHD finger transcription factor)
- EHBP1 (EH domain binding protein 1)
- WWTR1 (WW domain containing transcription regulator 1)
- EZR (ezrin)
- BABAM2 (BRISC and BRCA1 A complex member 2)
- SYAP1 (synapse associated protein 1)
- ECE1 (endothelin converting enzyme 1)
- RNF24 (ring finger protein 24)
- SPRED1 (sprouty related EVH1 domain containing 1)
- GALNT2 (polypeptide N-acetylgalactosaminyltransferase 2)
- LRRFIP1 (LRR binding FLII interacting protein 1)
- GFPT2 (glutamine--fructose-6-phosphate transaminase 2)
- MYOF (myoferlin)
- IL1R1 (interleukin 1 receptor type 1)
- SMAD3 (SMAD family member 3)
- IMMP2L (inner mitochondrial membrane peptidase subunit 2)
- AHNAK (AHNAK nucleoprotein)
- BACE2 (beta-secretase 2)
- ITGB1 (integrin subunit beta 1)
- JMJD1C (jumonji domain containing 1C)
- ITGAV (integrin subunit alpha V)
- ASH1L (ASH1 like histone lysine methyltransferase)
- YWHAZ (tyrosine 3-monooxygenase/tryptophan 5-monooxygenase activation protein zeta)
- PABPC1 (poly(A) binding protein cytoplasmic 1)
- ITPRID2 (ITPR interacting domain containing 2)
- FLNB (filamin B)
- IFI16 (interferon gamma inducible protein 16)
- SIPA1L1 (signal induced proliferation associated 1 like 1)
- LUZP1 (leucine zipper protein 1)
- GOLGB1 (golgin B1)
- OGA (O-GlcNAcase)
- TBC1D8 (TBC1 domain family member 8)
- LAMA4 (laminin subunit alpha 4)
- TGM2 (transglutaminase 2)
- TMTC2 (transmembrane O-mannosyltransferase targeting cadherins 2)
- IL6ST (interleukin 6 cytokine family signal transducer)
- PFKP (phosphofructokinase, platelet)
- NDRG1 (N-myc downstream regulated 1)

Decreased expression (100):
- CXCL8 (C-X-C motif chemokine ligand 8)
- CDH13 (cadherin 13)
- NRG1 (neuregulin 1)
- SDK1 (sidekick cell adhesion molecule 1)
- MTSS1 (MTSS I-BAR domain containing 1)
- AGAP1 (ArfGAP with GTPase domain, ankyrin repeat and PH domain 1)
- ITPR1 (inositol 1,4,5-trisphosphate receptor type 1)
- GRB10 (growth factor receptor bound protein 10)
- PTGS2 (prostaglandin-endoperoxide synthase 2)
- FN1 (fibronectin 1)
- APBB2 (amyloid beta precursor protein binding family B member 2)
- HMGA2 (high mobility group AT-hook 2)
- IGFBP3 (insulin like growth factor binding protein 3)
- STC1 (stanniocalcin 1)
- SLC5A3 (solute carrier family 5 member 3)
- CDK14 (cyclin dependent kinase 14)
- DPYD (dihydropyrimidine dehydrogenase)
- CACNA2D3 (calcium voltage-gated channel auxiliary subunit alpha2delta 3)
- CAMK1D (calcium/calmodulin dependent protein kinase ID)
- DNER (delta/notch like EGF repeat containing)
- RBPJ (recombination signal binding protein for immunoglobulin kappa J region)
- LOX (lysyl oxidase)
- TFPI2 (tissue factor pathway inhibitor 2)
- PARD3 (par-3 family cell polarity regulator)
- HSPA5 (heat shock protein family A (Hsp70) member 5)
- RAB1A (RAB1A, member RAS oncogene family)
- MAGI2 (membrane associated guanylate kinase, WW and PDZ domain containing 2)
- MEF2A (myocyte enhancer factor 2A)
- DTNA (dystrobrevin alpha)
- MSRB3 (methionine sulfoxide reductase B3)
- FBN1 (fibrillin 1)
- EFCAB13 (EF-hand calcium binding domain 13)
- NPAS2 (neuronal PAS domain protein 2)
- MAML3 (mastermind like transcriptional coactivator 3)
- NAV3 (neuron navigator 3)
- ABTB2 (ankyrin repeat and BTB domain containing 2)
- GBE1 (1,4-alpha-glucan branching enzyme 1)
- USP3 (ubiquitin specific peptidase 3)
- AKT3 (AKT serine/threonine kinase 3)
- LRRFIP2 (LRR binding FLII interacting protein 2)
- IL1B (interleukin 1 beta)
- ERO1A (endoplasmic reticulum oxidoreductase 1 alpha)
- TMTC1 (transmembrane O-mannosyltransferase targeting cadherins 1)
- FAM20C (FAM20C golgi associated secretory pathway kinase)
- FUT8 (fucosyltransferase 8)
- NHSL1 (NHS like 1)
- TRPS1 (transcriptional repressor GATA binding 1)
- UBE2E2 (ubiquitin conjugating enzyme E2 E2)
- SCD (stearoyl-CoA desaturase)
- HSP90AA1 (heat shock protein 90 alpha family class A member 1)
- DENND1A (DENN domain containing 1A)
- NAP1L1 (nucleosome assembly protein 1 like 1)
- BTBD9 (BTB domain containing 9)
- CNOT2 (CCR4-NOT transcription complex subunit 2)
- ASCC3 (activating signal cointegrator 1 complex subunit 3)
- INTS6 (integrator complex subunit 6)
- MARCKS (myristoylated alanine rich protein kinase C substrate)
- DIP2C (DIP2 acetate--CoA ligase C (putative))
- CYP51A1 (cytochrome P450 family 51 subfamily A member 1)
- GLIS3 (GLIS family zinc finger 3)
- FTH1 (ferritin heavy chain 1)
- JARID2 (jumonji and AT-rich interaction domain containing 2)
- CDH2 (cadherin 2)
- VRK2 (VRK serine/threonine kinase 2)
- PTK2 (protein tyrosine kinase 2)
- ADAMTS6 (ADAM metallopeptidase with thrombospondin type 1 motif 6)
- GALNT18 (polypeptide N-acetylgalactosaminyltransferase 18)
- SRGAP1 (SLIT-ROBO Rho GTPase activating protein 1)
- ANTXR2 (ANTXR cell adhesion molecule 2)
- ITGBL1 (integrin subunit beta like 1)
- NLK (nemo like kinase)
- ANXA10 (annexin A10)
- PID1 (phosphotyrosine interaction domain containing 1)
- NUP58 (nucleoporin 58)
- BMPR2 (bone morphogenetic protein receptor type 2)
- ZFAND3 (zinc finger AN1-type containing 3)
- SH3RF3 (SH3 domain containing ring finger 3)
- RICTOR (RPTOR independent companion of MTOR complex 2)
- MAPK8 (mitogen-activated protein kinase 8)
- AP3S1 (adaptor related protein complex 3 subunit sigma 1)
- BCAT1 (branched chain amino acid transaminase 1)
- BHLHE40 (basic helix-loop-helix family member e40)
- PLOD2 (procollagen-lysine,2-oxoglutarate 5-dioxygenase 2)
- TSPAN5 (tetraspanin 5)
- GNA12 (G protein subunit alpha 12)
- LUC7L3 (LUC7 like 3 pre-mRNA splicing factor)
- QKI (QKI, KH domain containing RNA binding)
- RAP1B (RAP1B, member of RAS oncogene family)
- HELZ (helicase with zinc finger)
- SUPT3H (SPT3 homolog, SAGA and STAGA complex component)
- NFATC2 (nuclear factor of activated T cells 2)
- CP (ceruloplasmin)
- ABCA13 (ATP binding cassette subfamily A member 13)
- TIMP3 (TIMP metallopeptidase inhibitor 3)
- AADAC (arylacetamide deacetylase)
- TRIO (trio Rho guanine nucleotide exchange factor)
- WAC (WW domain containing adaptor with coiled-coil)
- PAG1 (phosphoprotein membrane anchor with glycosphingolipid microdomains 1)
- THBD (thrombomodulin)
- COL7A1 (collagen type VII alpha 1 chain)
